# CPC006 LOVO 6H-teniposide-1.25

Organism: Homo sapiens
Source: Enrichr library LINCS L1000 Chem Pert
Set type: genes differentially expressed after treatment with a drug or compound
Resource: https://clue.io/

Up-regulated or higher (92):
RAB3GAP2, ARHGEF16, GNAT1, IRF7, GAA, CCDC177, MEIS3P1, BRCA2, SYK, APC, HTR3A, C6orf15, DYRK1A, UBQLN2, KBTBD2, G3BP1, ASGR2, ARID5B, CNOT4, KNL1, ARIH2, CALU, KDM5B, HSPA1L, PYGO1,
P4HTM, KCNMA1, CLEC16A, INTS9, DTX2, IFNGR1, APOE, DNASE1L1, NUP214, NOX4, ADCY9, INTS3, HRC, RAP1GAP, MAGI1, TAF1D, PPFIBP2, BTN3A2, STXBP1, IL13RA1, CCHCR1, TMEM106C, DDX28, DGCR6L, HTRA1,
NR1H2, MTMR7, GNL3L, CHD4, TM9SF1, ATP5F1D, CEP72, BLTP1, HTR5A, ZFP36, DCAF11, MT1G, NCR3, CDC14A, ARHGEF3, TCERG1, ASB4, GABBR2, GUF1, ACSF2, CAPZA2, MARS1, DR1, TCP10L3, GDF10,
DDB2, FOSL1, ITIH4, CTDSP2, PPIA, TERF2IP, ARL4A, ETV2, OGT, PNMA2, HLF, LRRC14, ESR1, NBR1, GZMK, KCNJ12, MAP2K2

Down-regulated or lower (82):
OXCT1, AP3S2, ELSPBP1, AOAH, DYNLT3, TRPM3, CAPNS1, TIMM17B, AK2, RECK, GPATCH3, ZNHIT6, NQO2, NUS1P3, SPATA6, ATP9A, MIF, CHIC2, CLN5, ZNF783, TMEM94, CYP51A1, ZNF148, EBLN2, LMF2,
TFDP1, EID1, CD6, KPNB1, PAGR1, DPF2, ZNF79, ZNHIT3, ADAMTS2, GNG11, DDR2, APEH, CKLF, ALDH6A1, ADM, BRAP, BMAL1, ZNHIT2, COMT, BTF3, KNOP1, DAXX, MYL9, C2orf68, GATA3,
ZNF787, ARTN, ADRB3, MROH9, HROB, IDH2, ABCC6, CRB1, TJP1, CNTLN, DNPH1, PPP1R12B, ESRRA, DPY19L2P2, ABCC8, AHCYL2, ARHGAP25, NPAS1, CTNNAL1, BAD, PSG3, FAM149B1, CAPRIN1, CAPN9, FGF14,
CCKBR, DENR, FGA, CLN3, ANK1, GRIN1, CGREF1
